Set: Genes Down-Regulated In Influence Of Hdac4 Reduction On Expression In 15 Wk WT Mice GSE38219
Species: Mus musculus
Database: Enrichr library HDSigDB Mouse 2021
Study: GSE38219
Set type: gene signatures collected for Huntington's disease research
Resource: https://www.hdinhd.org/

Genes (1736):
Lrfn5, Unc50, Fermt2, Ccnt2, Trak1, Pcdha6, Pank2, Thap12, Eif4e, Rnf114, Myo6, Laptm4a, Vps13a, Ptpn12, Camsap2, Pja1, Ndufb4, Il15ra, Cdh16, Glt8d2, Mplkipl1, Dnph1, Pparg, Sgms2, Chuk,
Ramacl, Hacd3, Asah1, Plek, Snurf, Gpr22, Tceal8, Ccng2, Rab14, Chic1, Ccnh, Prpf4b, Rab6a, Grik2, Allc, Slc25a18, Gsap, Tsc22d1, Map4k5, Snx12, Cmtr1, Stx7, Psmf1, Eya1, Pcdha7,
Dck, Trappc12, Hk1, Ap5m1, Sptlc1, Ywhaz, Entr1, Rpl12, Casp6, Actr1b, Rpp14, Dclk1, Paxip1, Snx2, Wls, Gpr146, Mbp, Trim23, Slc14a1, Slc6a1, Slc2a3, Ccng1, Ankmy2, Mtfmt, Efr3a,
Peg3, Dnm1l, Rreb1, Tomm22, Ankrd11, Abce1, Phf24, Slc37a3, Ilf3, Slain1, Dyrk1a, Cacna2d1, Paqr8, Rnf38, Hikeshi, Kbtbd8, Tmem209, Lypd6, Ankrd24, Usp15, Zeb2, Adh5, Mtfr1l, Fam174a, Sec63,
Tmeff1, Adat1, Mettl9, Dock4, Polr1d, Gorasp2, Sdhaf4, Lipt2, Cldn10, Ric3, Ube2g1, Nsun6, Lgals8, Zc4h2, Slc72a1, Runx1, Gatd1, Sgce, Mfsd2a, Erg28, Dhodh, Vps29, Cdh13, Elmo1, Sdc2,
Pdgfd, Dnal1, Cnot2, Polr3k, Sdcbp, Slc35a3, Septin8, Echs1, Usp45, B2m, Set, Cracd, Kcnab1, Rrp1, Pla2g15, Bhlhe41, Rufy2, Il13ra1, Ythdf1, Apip, Blzf1, Hbp1, Glud1, Grin2a, Ednrb,
Ttc8, Dusp14, Ubqln1, Scamp4, Pold4, Lin7c, Jmjd6, Pggt1b, Ctsl, Zmym3, Bmp2k, Tlk1, Plpp1, Vps26b, Dipk2a, Tmem237, Eif2b1, Gapdhrt2, Phf2, Trim37, Cct6a, Usp22, Fhl2, Ogt, Mmab,
Dlg4, Dnajc10, Heatr5b, Rbis, Mtcp1, Ciao2a, Kctd5, Rpp40, Cdh2, Cacnb2, Usp54, Nrg3, Ccndbp1, Dixdc1, Memo1, Chst10, Fscn1, Pcf11, Sgpp1, Med19, Gpam, Cflar, Celf2, Rsrp1, Chpt1,
Ctsb, Slc25a5, Prkce, Pkia, Tm9sf2, Ppat, Samd8, Sgcb, Bloc1s3, Nfkbia, Cdca7l, Gmcl1, Atp1b2, Wee1, Lypla1, Scn2a, Abraxas1, Lrp11, Dlc1, Irak2, Gdi2, Gclc, Mgll, Tubgcp5, Camk2a,
Marcks, Snn, Trim44, Slc22a5, U2surp, Gpt2, Trim35, Rab28, Rbks, Spcs2, Oprm1, Ccdc18, Abi1, Golim4, Cask, Ccdc126, Ggps1, Ube2w, Plekhf1, Crot, Cnn3, Frzb, Ss18, Scn3b, Synpr,
Camkk1, Fam120c, Pabpc1, Fam91a1, Senp2, Mbnl2, Cnnm3, Norad, Cdc40, Smim15, Zwint, Gpr88, Gspt1, Lrrc58, Cfap36, Mgrn1, Cox18, Znhit3, Cdh10, Dnaja2, Wdr26, Vps54, Hus1, Saraf, Eif4a2,
Tmco6, Bet1, Nudt4, Cttnbp2nl, Prdx1, Isca2, Arsb, Scrn1, Nbr1, Ccbe1, Jakmip2, Dynlt3, Sybu, Ebag9, Gdap2, Gemin8, Orai2, Atp2c1, Ncoa7, Nptx1, Polr3c, Gstz1, Ap4s1, Tiprl, Gnpnat1,
Mei4, Mrpl42, Adarb1, Iars2, Plxnc1, Tmem59l, Txndc5, Degs1l, Tubg2, Rabgap1l, Dnajc19, Srgn, Jag1, Fth1, Bicd2, Rcan1, Chst2, Snrnp27, Epm2a, Vmp1, B3galt1, Glul, Nfx1, Stat1, Eef1e1,
Shroom2, Dlgap1, Sp100, Mmd, Pcsk2, Hnrnpf, Nrbf2, Pja2, Dctn5, Snx5, Prepl, Mobp, Tbk1, Stx1b, Mcts1, Agk, Gtf3c6, Zfhx4, Pcdha5, Herpud1, Itprid2, Oga, Firre, Hnmt, Cds2,
Tmem216, Zkscan8, Nfia, Sccpdh, Aplp2, Srsf6, Ctbs, Plcb4, Mapk6, Slc41a3, Atf7ip, Arpc4, Wipf1, Cpne1, Nol8, Chp1, Rbl2, Calm2, Dusp19, Mapk9, Mccc2, Phtf1, Eml6, Pex11b, Tmod2,
Wdr37, Chmp2b, Tcea1, Yaf2, Snapc3, Naif1, Serp1, Alg14, Cpne3, Col11a1, Pcdha8, Ddx18, H2aj, Cdkn3, Serinc1, Clvs1, Pdzd11, Nsdhl, Rab31, Dnajc18, Myo10, Matn2, Smn1, Mrps5, Tmem70,
Letmd1, Myo1b, Ddx3x, Vma21, Eps8, Cebpzos, Dbi, Cdk7, Pla2g7, Cyp20a1, Tjp1, Csrp1, Eif2s2, Timp3, Cog1, Rab18, Afg3l2, Ncald, Prkab2, Erh, Wdr41, Rcor3, Azin1, Dram2, Primpol,
Dalrd3, Cul3, Ciart, Commd6, Psma1, Ccnyl1, Gpcpd1, Nphp3, Gnptab, Lsm14a, Lamp2, Tbc1d9, Rnf121, Stambp, Hif1a, Wwp1, Fbxl3, Uqcrfs1, C1ql3, Rac1, Drosha, Rnf41, Dld, Ptprt, Slc35f4,
Chrm3, Fkbp5, Baalc, Camk4, Hsbp1, Fgfr1op2, Babam2, Fam168a, Slc2a1, Fbxw2, Pbx1, Smc2, Adat3, Metap1, Ap2a2, Cdk16, Dbh, Ercc8, Prcp, Rpe, Ubash3a, Rab5b, Mertk, Golph3, Rap1b,
Zfyve27, Selenot, Lss, Ttc7b, Atp13a5, Angel2, Ugp2, Jkamp, Sec62, Ssbp2, Ddx46, Btbd10, Thnsl1, Epcam, Med27, Tmbim4, Eogt, Cycs, Narf, Axl, Kdg4, Mcu, Scamp5, Pomc, Pak1,
Clic4, Snx10, Pde10a, Fgfr3, Ppp3r1, Lysmd4, Pno1, Clip1, Kif1a, Guf1, Ulk1, Rbm22, Gpatch11, Mapre1, Mospd2, Dusp15, Cttn, Tti2, Ranbp3l, Fgf1, Cdc73, Atg5, Mettl21a, Coro1c, Wipf2,
Cops2, Ccdc97, Epdr1, Wasf2, Tspyl4, Prkab1, Slc40a1, Sgk3, Lyst, Mmgt1, Ncoa4, Rtn4, Gng2, Fgf14, Xdh, Ap3s1, Dap, Ptprk, Ak5, Trpc1, Ilf2, Tmem165, Lgi1, Golga7, Per3,
Utp6, Gpd1, Sft2d1, Ipp, Arhgap21, Tmed2, Hrh1, Aen, Asb8, Vhl, Ugcg, Gorab, Ranbp9, Gpm6b, Slc18a2, Hscb, Nxph1, Armc6, Sirt2, Thtpa, Suclg2, Rras2, Hhip, Lyrm1, Ntrk3,
Ism1, Rassf3, Mrpl57, Ephx1, Dbp, Fbp2, Dnajb4, Stk25, Mapk14, Clk4, Nucleolin, Zdhhc13, Acad8, Cmtm3, Tubb2b, Fam204a, Vwa3a, Mcc, Cyld, Oprl1, Morf4l1, Slc4a4, Selenop, Brcc3, Katnbl1,
Serinc5, Il1rap, Ppp1r3c, Dmac2l, Ptpn13, Commd3, Shmt1, Pigq, Ddx4, Commd1, Pigx, Cep83, Srr, Cadm2, Qtman, Alg12, Ube2d3, Unc80, Armc8, Slitrk1, Stard3nl, Gria4, Oxsm, Tmem129, Ubxn2b,
Sec61a2, Pde4b, Nras, Agbl4, Add1, Gabra2, Ankib1, Pdss1, Ola1, Trappc11, Bcl2l2, Ppt1, Lpgat1, Brap, Atp11b, Pwp1, Dock9, Arf4, Gas7, Nfs1, Tfip11, Ube2j1, Xrn2, Ankrd40, Arpc1a,
Fam234b, Paqr5, Pdik1l, Ltbp4, Tank, Eloc, Galm, Tex55, Clns1a, Lims1, Arl6ip5, Srd5a3, Slc31a1, Fnip1, Tmem33, Rora, Syn3, Ssbp1, Dnajb6, Srprb, Prim2, Lztfl1, Tusc3, Scp2, B4galt4,
Tmem126b, Zfand2a, Eif5a2, Ddah1, Akr1b7, Gtf3c2, Uvrag, Chtop, Nutf2, Gfra2, Tmem9b, Clec5a, Sar1b, Magi2, Nfic, Rp2, Gpatch2, Csnk2a2, Hsd17b11, Gng10, Ccdc85a, Itm2a, Ift25, Vapa, Mpdz,
Baz1b, Acap2, Pofut2, Ppp2r2b, Anapc1, Prr16, Rnf11, Mrpl50, Pcdha9, Ctso, Sigmar1, Amacr, Tor1aip2, Cdh9, Rasgrp1, Tspan7, Scn8a, Dnajc24, Olfml3, Bnip2, Tmem131, Kidins220, Kpna1, Tlcd1, Adarb2,
Cacng3, Mrpl15, Rps9, Cxxc1, Mfap4, Cdh7, Id4, Nudcd1, Hyou1, Pigk, Gart, Lepr, Isoc1, Nadk, Abhd1, Commd8, Aim2, Nus1, Fbxw11, Map7, Vsnl1, Uchl3, Fam8a1, Irak1bp1, Ap1ar,
Smndc1, Amigo2, Atm, Gabbr1, Tpm3, Me1, Nalcn, Nadk2, Lap3, Dctn4, Mtdh, Usp9x, Slc39a11, Map1lc3b, Stag2, Itga8, Dnaja3, Pcdha1, Gng12, Atg4a-ps, Ranbp1, Rsl1d1, Acad11, Appbp2, Itsn1,
Rpf1, Hmbox1, Klhl29, Syt1, Ppp1r14bl, Adam10, Plcl1, Tmem9, Kctd3, Vps33a, Arf1, Epha5, Abi2, Tbc1d23, Rnpc3, Gabrg1, Sri, Stk3, Synj2bp, Slc6a8, Btf3l4, Pafah1b2, Cntrl, Tcf12, Arhgef9,
Ube2i, Ankrd12, Pus7l, Stx17, Coa8, Tmem60, Zranb1, Peli1, Arcn1, Mrpl30, Kdsr, Mthfd2l, Pclo, Bcap29, Cks1b, Ywhaq, Rps7, Spdya, Kras, Gabrb2, Ap3s2, Phospho2, Cdip1, Pak5, Hnrnpu,
Osgin2, Tm9sf3, Atp8a1, Megf9, Gucy1a1, Rbm18, Cox15, Meig1, Dph5, Borcs7, Srsf11, Ube2g2, Tmem14a, Gabrg2, Kcnip4, Map6d1, Rpl7a, Ptpdc1, Spry1, Snrpn, Dnajc14, Fbxl2, Ddit4, Actr6, Wdr55,
Mapda, Sgcd, Pcdh10, Fbl, Ndufa7, Dusp8, Thyn1, Capn7, Dr1, Ccdc71l, Slc27a1, Jak2, Tcf25, Lca5, Fgfr2, Seh1l, Exoc4, Sf3b1, Eif3m, Fkrp, Anapc10, Tapt1, Acly, Slc1a3, Taf9,
Zrsr2-ps1, Ptprn2, Sst, Strap, Api5, Dtd1, Slc35a2, Mfsd8, Rpf2, Nucks1, Kcnip1, Dync1i2, Atp6v0a1, Apc, Rbbp6, Ppp1r2, Psmg2, Amotl1, Mrpl9, Ppm1a, Dgcr2, Tpbg, Rsrc2, Gfra1, Tom1l2,
Anxa7, Snap23, Nnt, Ndfip1, Dimt1, Sppl3, Cops7a, Atrn, Pcdha2, Qpct, Hadh, Lrrn1, Tspyl1, St3gal4, Arel1, Nxt2, Tmem106b, Zfyve21, Ddx5, Mrps23, Cmtm5, Dgcr8, Nfe2l2, Cdk14, Chrdl1,
Polr3e, Gabra4, Lancl2, Coq10b, Clip3, Ctnnb1, Psen1, Pmm2, Hsdl2, Mirlet7d, Rida, Ikbkb, Gatad1, Foxp2, Efhd1, Prep, Mindy3, Wdr77, Nudt19, Mapk8, Fgd6, Cyb5a, Wdr1, Gfm2, Ica1,
Nck2, Spin1, Prps2, Fbxl4, Tmem248, Fastk, Glcci1, Capza2, G3bp2, Eif5, Ndufc2, Fam241b, Atp2b2, Mapk8ip3, Sdhaf2, Oaz1, Cacul1, Aldh18a1, Mpc1, Hsd17b12, Crebzf, Hapln1, Mef2c, Mthfd1l, Dnm2,
Rgs16, Tug1, Srek1ip1, Tmem278, Klf3, Ahctf1, Elac1, Smad2, Rapgef4, B4galt2, Slc49a4, Ndp, Psmd8, Uprt, Ywhag, Vamp2, Golph3l, Ssr4, Pcdha10, Arl13b, Tspan3, Relch, Tollip, Gclm, Vegfa,
Gpr137b, Net1, Adgrl4, Map2k5, Ckap5, Abl1, Selenoi, Tcerg1, Ubac2, Nptxr, Cetn2, Ltn1, Slc30a6, Pafah1b1, Arfgef3, Fig4, Mospd3, Sult4a1, Dzip1, Slc8a1, Gcnt2, Twf1, Mccc1, Slc25a17, Mrpl27,
Ccny, Rgmb, Mtap, Foxk2, Ube2q1, Zwilch, Vcam1, Pms2, Mtpn, Kctd21, Hnrnpc, Rad21, Amn1, Rbbp4, Sgip1, Rdh16, Sms, Plch1, Rdh10, Enah, Mavs, Ttyh1, Kcnq5, Grin3a, Snu13,
Btf3, Lrrc57, Coa6, Sh3rf1, Pitpna, Arf3, Tmem100, Pkp2, Edil3, Tmcc3, Epha7, Pex19, St3gal2, Ap1g1, Sprn, Tenm1, Ubr1, Rab27b, Adhfe1, B3galt6, Yrdc, Setdb2, Pole4, Inpp1, Uqcrb,
Agpat1, Znrf1, Isca1, Rab1a, Lmbr1, Trim32, Trappc6b, Snapin, Rock1, Acbd3, Stau1, Dgat2, Kif3c, Clp1, Rtn4ip1, Nr2c1, Nup160, Rab10, Rims1, Prkar1b, Srsf2, Itgb1, Pgrmc1, Sesn1, Dctd,
Chmp1b, Tex261, Ppp2cb, Slc1a4, Plcb1, Sel1l, Pts, Klhdc1, Ivns1abp, Mrpl49, Gna12, Slc35a1, Psme3, Prkd1, Cdc27, Ninj2, Gnptg, Cmc1, Taok1, Vopp1, Rngtt, Zcchc9, Dpm1, Rnf2, Golt1b,
Brms1l, Tbl1x, Ergic2, Srsf10, Gabpb1, Clcn7, Snrpb2, Asf1a, Arl14ep, Stag1, Pcdhac1, Paics, Epha3, Map2k1, Usp33, Kcnq3, Sphkap, Epm2aip1, Acbd4, Ppp3ca, Ifnar2, Rasa1, Ift80, Nmt1, Sdc1,
Acaa2, Camkk2, Rap1gap2, Il12a, Fam120a, Cd47, Cdk12, Rnf187, Agfg1, Gskip, Cpq, Crppa, Parvg, Brd8, Fer, Rab11a, Mbip, Rbm4b, Igfbp4, Lamtor2, Acyp2, Tra2b, Krr1, Eif4e3, Wdr20,
Pcdha4b, Arl2bp, Osbpl10, Ythdf3, Mtmr1, Rrm2b, Tpmt, Pdhx, Smo, Pex3, Rnf7, Magi1, Fam171b, Calm1, Ksr1, Rpa2, Zfp957, P2ry14, Pfkp, Hps3, Nudt15, Wdr19, Sos2, Gnaq, Pdcl,
Chchd3, Dlg2, Arl8b, Nkx3-1, Cdc23, Poc5, Ghitm, Cant1, Gabarapl2, Matr3, Foxk1, Ndrg3, Pigp, Cryzl1, Gtf2i, Trappc2b, Togaram1, Sumo2, Tmem126a, Pdcd6ip, Kcnip2, Bpgm, Nup88, Praf2, Akirin2,
Rimklb, Epg5, B3gnt2, Mllt10, Trmt13, Kcnj3, Ttc14, Sec24b, Lrp1b, Kpna3, P2ry12, Kcnd3, Sytl2, L3mbtl3, Bbs4, Pgam5, Trpm7, Emc7, Numb, Ikzf5, Qpctl, Bcl10, Slit2, Rpp30, Mob4,
Hnrnpa1, Wbp4, Phf6, Ptdss2, Pum2, Taf12, Ipo9, Sap18, Wdr48, Herc6, Rplp0, Mmachc, Fus, Vegfd, Psph, Cpeb4, Gtpbp2, Wasf3, Vcl, Pld1, Zdhhc20, Fbxo8, Agbl3, Atp6v0a2, Ero1a,
Yipf4, Slc20a2, Zscan26, Inmt, Atf2, Rragd, Atp2a2, Sephs1, Fam135a, Frmd8, Idua, Pdha1, Rnf157, Kcnh5, Gja1, Slc39a12, Tlr8, Ids, Ripk2, Slc25a27, Araf, Fgf13, Aasdhppt, Rnf141, Eda,
Kif16b, Slc25a13, Rnf13, Dhx8, Lrig1, Ypel5, Pde7a, Tmed7, Tmed5, Suox, Ddit4l, Gabra5, Prps1, Slc39a10, Ppp1r12a, Caprin1, Prpsap2, Calb1, Xpr1, Capzb, Rad52, Bace1, Pitpnm2, Dlat, Pcnt,
Iscu, Clstn2, Echdc1, Zbtb14, Gphn, Man1a2, Pcgf6, Mcts2, Trub1, Cdc37l1, Cetn3, Rpl18, Max, Prdm8, Apcdd1, Eif4a1, Il18bp, Fam76b, Mrpl40, Tef, Galnt11, Evi5, Fmo2, Apool, Atl2,
Smu1, Scamp1, Mapk1, Parp16, Rorb, Neo1, Mknk1, Ptpn2, Osgepl1, Cacna1d, Srp72, Tpr, Nptn, Uba3, Fdps, Prkcg, Crbn, Serinc3, Hsd17b7, Fbxo21, Fundc1, Clstn1, Ctsk, Ppp1r3g, Rfng,
Vps25, Ntan1, Txnip, Tbc1d14, Tmeff2, Zfyve16, Bpnt2, Ufd1, Txndc9, M6pr, Kif2a, Cox16, Sf3b2, Sav1, Cdc42, Cnmd, Tbc1d15, Mta3, Rac3, Pcdhb20, Prkcb, Tbrg1, Ubxn8, Akt3, Mpv17,
Mrps14, Cpeb2, Ptp4a1, Nedd4, Ak3, Mbd5, Plekha2, Lrrc3b, Tmem38a, Rnf14, Gabra1, Nono, Tapbpl, Hdac4, Pitrm1, Celf1, Zfp37, Dynlrb1, Odr4, Slc16a4, Opa1, Gad1, Tnpo2, Ryr3, Ube2a,
Adnp, Stx18, Cfap20, Sun1, Nfu1, Tmco1, Golga5, Hnrnpab, Plekhh2, Pogk, Braf, Jam2, Kcnv1, Papss1, Slc25a46, Cript, Rgs4, Pyroxd2, Emsy, Tmem125, Rnf5, Enam, Rcbtb2, Otud4, Vamp1,
Prl, Sgms1, Tnfrsf21, Gucy1a2, Hccs, Cebpd, Slc25a11, Add3, Csl, Zkscan1, Sgk1, Wdr5, Evi2a, Slk, Luc7l2, Ankrd10, Arl5a, Pcm1, Plppr5, Pigl, Kcna4, Becn1, Smap1, Aimp2, Abcd2,
Herpud2, Arb2a, Csmd1, Nek6, Pcdhac2, Recql, Sh3gl2, Rusc1, Dcaf8, Atp6v1c1, Tmem245, Sirpa, Lyrm2, Ncapd3, Umad1, Cyth1, Hibadh, Scel, Igfbp3, Cnot7, Tbc1d19, St13, B3gnt9, Uhrf2, Asb13,
Snrpc, Morf4l2, Plp1, Rnf112, Mxi1, Sdhc, Usp2, Gabra3, Arl15, Rgs19, Gpn3, Adar, Ubr3, Cxadr, Rnf115, Rasgrf2, Psmd11, Tomm20, Gopc, Dis3, Rab23, Sorbs2, Pde6d, Vstm2a, Mrpl36,
Mrps2, Cdca3, Mbtd1, Plagl1, Dcun1d1, Hnrnpdl, Ano3, Nmi, Lum, Ago3, Chac2, Spcs1, Cat, Tmem19, Nr1d2, Arhgap15, Lmbrd1, Nabp1, Vamp7, Vamp3, Cep170, Fech, Klc1, Smarcad1, Kifbp,
Slc60a1, Fkbp1a, Papola, Ap3m1, Hpca, Nr3c2, Gm2a, Ralgapa1, Parp6, Slc19a2, Atp6v1b2, Tprkb, Echdc2, Trappc3, Otub2, Plekha3, Cpd, Ccdc88a, Klf15, Etfrf1, Ezr, Acsl3, Rnf111, Mttp, Grid2,
Capn15, Snx15, Adora2b, Kansl1, Pccb, Ak4, Twsg1, Ddr1, Grsf1, Mbd2, Pcdha3, Copg1, Krit1, Hnrnpll, Spryd7, Chek1, Trim2, Chn1, Mrpl3, Dnajc3, Gin1, Wdr36, Mdp1, Oaz2, Fzd1,
Strn3, Serf2, Pip4k2c, Hecw1, Emx2, Cx3cr1, Tpp1, Acvr1, Dpp8, Gnpda2, Plscr3, Itpka, Plpp5, Gabrb3, Vcan, Ppm1b, Ednra, Emc4, Pcdha11, Ercc6l2, Tiam2, Nsun4, Smyd1, Cmpk1, Rnaseh1,
Gpr37, Gtpbp10, Tmem38b, Kctd4, Dlg1, Gucy1b1, Canx, Gnb1, Cend1, Marchf5, Calm3, Rab40b, Ssr1, Ptprd, Pnn, Arl16, Wsb2, Lhfpl2, Dus3l, Med9, Serpini1, Rhoa, Ociad2, Ranbp6, Rnf4,
Dnajc6, Rpl4, Mrpl10, Mtx2, Oxr1, Raf1, Zcchc14, Higd1c, Apaf1, Selenok, Slc30a7, Cad, Inpp5k, Abhd18, Rnls, Scn2b, Cyb5r3, Tspan2, Bzw1, Nol4, Spire1, Ralyl, Bloc1s6, Tmem158, Vps50,
Srsf1, Wdr70, Bmpr2, Tia1, Abhd3, Nxf1, Etv5, Sh3bgrl, Trmt2a, Lrrn3, Sox21, Vps35, C1galt1, Spmip8, Atrx, Lyzl6, Etfa, Mphosph6, Itfg1, Tsc22d3, Slc38a9, Acadl, Sf3b6, Ints2, Rpl34,
Gpat4, Ciao2b, Acox3, Rps6kb1, Arpp19, Mcur1, Prkag2, Rad23a, Syt11, Hnrnpk, Pianp, Fbxl16, St3gal6, Rgcc, Lmo7, Npy5r, Itpr1, Ssx2ip, Gulp1, Acox1, Skap2, Ulk2, Ptprz1, Smim3, Dmd,
Cldnd1, Rgs5, Vps39, Ifrd2, Pnisr, Agpat5, Wdr17, Mtmr2, Ptbp1, Epb41l2, Rtn3
